Organism: Homo sapiens
Source: Enrichr library LINCS L1000 Chem Pert
Set type: genes differentially expressed after treatment with a drug or compound
Resource: https://clue.io/

Up-regulated or higher (89):
- KLHL20 (kelch like family member 20)
- IFT122 (intraflagellar transport 122)
- ACVR1 (activin A receptor type 1)
- CD55 (CD55 molecule (Cromer blood group))
- GTF2H3 (general transcription factor IIH subunit 3)
- BBIP1 (BBSome interacting protein 1)
- HFE (homeostatic iron regulator)
- MTMR7 (myotubularin related protein 7)
- PLS1 (plastin 1)
- ABCA4 (ATP binding cassette subfamily A member 4)
- ALB (albumin)
- PPFIBP1 (PPFIB scaffold protein 1)
- OAS1 (2'-5'-oligoadenylate synthetase 1)
- NRXN2 (neurexin 2)
- NOSIP (nitric oxide synthase interacting protein)
- MEIS3P1 (Meis homeobox 3 pseudogene 1)
- CAPG (capping actin protein, gelsolin like)
- MAPRE3 (microtubule associated protein RP/EB family member 3)
- NBR1 (NBR1 autophagy cargo receptor)
- CEP76 (centrosomal protein 76)
- DPM3 (dolichyl-phosphate mannosyltransferase subunit 3, regulatory)
- BRAP (BRCA1 associated protein)
- HSPH1 (heat shock protein family H (Hsp110) member 1)
- BCL6 (BCL6 transcription repressor)
- PTN (pleiotrophin)
- TANC2 (tetratricopeptide repeat, ankyrin repeat and coiled-coil containing 2)
- ZNF83 (zinc finger protein 83)
- AASS (aminoadipate-semialdehyde synthase)
- GRN (granulin precursor)
- TCP11L1 (t-complex 11 like 1)
- EIF3M (eukaryotic translation initiation factor 3 subunit M)
- PPP2R5D (protein phosphatase 2 regulatory subunit B'delta)
- TALDO1 (transaldolase 1)
- PSMF1 (proteasome inhibitor subunit 1)
- AKAP13 (A-kinase anchoring protein 13)
- GRK6 (G protein-coupled receptor kinase 6)
- DDB2 (damage specific DNA binding protein 2)
- DUSP14 (dual specificity phosphatase 14)
- FLJ42627 (uncharacterized LOC645644)
- MAP2K2 (mitogen-activated protein kinase kinase 2)
- TLCD3A (TLC domain containing 3A)
- KRT14 (keratin 14)
- KIRREL1 (kirre like nephrin family adhesion molecule 1)
- INTS9 (integrator complex subunit 9)
- PDGFRA (platelet derived growth factor receptor alpha)
- GHR (growth hormone receptor)
- ADCK2 (aarF domain containing kinase 2)
- HDGFL3 (HDGF like 3)
- ZSCAN32 (zinc finger and SCAN domain containing 32)
- SPATA6 (spermatogenesis associated 6)
- COLGALT2 (collagen beta(1-O)galactosyltransferase 2)
- RFX5 (regulatory factor X5)
- ALDH3A2 (aldehyde dehydrogenase 3 family member A2)
- JPT2 (Jupiter microtubule associated homolog 2)
- GADD45B (growth arrest and DNA damage inducible beta)
- STIMATE (STIM activating enhancer)
- NKAPD1 (NKAP domain containing 1)
- C19orf53 (chromosome 19 open reading frame 53)
- TANK (TRAF family member associated NFKB activator)
- CETN1 (centrin 1)
- COL4A3 (collagen type IV alpha 3 chain)
- ITGB3BP (integrin subunit beta 3 binding protein)
- HTR5A (5-hydroxytryptamine receptor 5A)
- BIRC2 (baculoviral IAP repeat containing 2)
- AKT1 (AKT serine/threonine kinase 1)
- CCL2 (C-C motif chemokine ligand 2)
- NCR1 (natural cytotoxicity triggering receptor 1)
- ITGA4 (integrin subunit alpha 4)
- ITPR1 (inositol 1,4,5-trisphosphate receptor type 1)
- GNL2 (G protein nucleolar 2)
- DCAF11 (DDB1 and CUL4 associated factor 11)
- ATXN10 (ataxin 10)
- CPD (carboxypeptidase D)
- PPP1R12B (protein phosphatase 1 regulatory subunit 12B)
- EZH2 (enhancer of zeste 2 polycomb repressive complex 2 subunit)
- RNH1 (ribonuclease/angiogenin inhibitor 1)
- KCNJ12 (potassium inwardly rectifying channel subfamily J member 12)
- PPFIBP2 (PPFIB scaffold protein 2)
- ENDOU (endonuclease, poly(U) specific)
- ABCC6 (ATP binding cassette subfamily C member 6)
- CDKN2D (cyclin dependent kinase inhibitor 2D)
- FMO2 (flavin containing dimethylaniline monoxygenase 2)
- NCR3 (natural cytotoxicity triggering receptor 3)
- BICD2 (BICD cargo adaptor 2)
- KIR2DS5 (killer cell immunoglobulin like receptor, two Ig domains and short cytoplasmic tail 5)
- ITPR2 (inositol 1,4,5-trisphosphate receptor type 2)
- KNG1 (kininogen 1)
- LONP2 (lon peptidase 2, peroxisomal)
- ERAL1 (Era like 12S mitochondrial rRNA chaperone 1)

Down-regulated or lower (66):
ACOX1, ACRV1, ACSBG1, AFF1, AKAP9, AKR7A2, ALDH9A1, ALDOA, APMAP, ARFRP1, ARHGAP25, ATP6V0E1, ATRX, BAHCC1, C14orf93, CALM1, CAPRIN2, CAPZA2, CASKIN2, CAT, CCDC25, CCHCR1, CD33, CD86, CDC14B,
CDC40, CDH2, CETN3, CLEC1B, CPNE6, CYP2A7, DLGAP4, DNASE1L1, DRD1, ENPP1, EP400, EPB41L1, ESR1, GNAS, GRN, GSTZ1, H3C11, HSPA1A, ICAM1, ILK, KCTD14, MRPS2, MVB12B, NAXD, NPHS2,
NUDT21, P4HA2, PKLR, RPA1, SLC25A16, SLC27A3, SOX11, TMEM230, TOR1A, ZMIZ1, ZRSR2, ZSCAN12, ZSCAN16, ZSCAN18, ZSCAN2, ZYX

Gene list: CPC007 HCC515 6H-ncgc00183412-01-10.0
